CPC006 HCC515 6H-BRD-K10705233-40.0
Homo sapiens, Enrichr library LINCS L1000 Chem Pert

Set type: genes differentially expressed after treatment with a drug or compound
Resource: https://clue.io/

Up-regulated or higher (37):
ADH5 AGO2 AMDHD2 ARL6IP1 ASCC3 ASGR2 BCL2L10 BCR BHLHE40 BRCA2 C5 CARMIL1 CCL25 CCNF CHMP1B CHRNA5 CLDN7 COMT COPS7A DHRS7 EMC7 ERAP1 FAM149B1 FOSL2 GUCY1B1
GUCY1B2 HEG1 HSD17B11 IFNA2 JPT2 KAZALD1 KIF5C PRKAG2 SH3BP5 SLC25A4 SLC27A3 UTP14A

Down-regulated or lower (16):
C11orf71, CCHCR1, CCNC, CHML, DAXX, DTNA, EPHX2, GM2A, GNAS, HAVCR1, HLF, HLTF, IKBKE, LHX1, LINC01565, PRCP
